Organism: Homo sapiens
Source: Enrichr library LINCS L1000 Chem Pert
Set type: genes differentially expressed after treatment with a drug or compound
Resource: https://clue.io/

Up-regulated or higher (10):
AASS, IDUA, IGKC, MYCBP, NOTCH1, PRDX6, ZWILCH, ZWINT, ZXDB, ZXDC

Down-regulated or lower (1):
PDE4DIP

Gene set: CPC005 MCF7 6H-e6 berbamine-10.0
